Nucleotide Excision Repair Step 1A: Global Genome NER Recognition CHDI110
Mus musculus, Enrichr library HDSigDB Mouse 2021

Set type: gene signatures collected for Huntington's disease research
Resource: https://www.hdinhd.org/

Genes (32):
Cand1, Cetn2, Chd1l, Cops2, Cops3, Cops4, Cops5, Cops6, Cops7a, Cops7b, Cops8, Crebbp, Cul4a, Ddb1, Ddb2, E2f1, Ep300, Gps1, H2ac13, H2ac20, H2ac23, H2ac4, H2aj, Nedd8, Parp1,
Rad23a, Rad23b, Rbx1, Rnf111, Smarca4, Sumo1, Xpc
